Gene list: Minoxidil
Species: Homo sapiens
Database: Enrichr library LINCS L1000 Chem Pert Consensus Sigs
Set type: genes differentially expressed after treatment with a drug or compound
Resource: https://maayanlab.cloud/sigcom-lincs/#/Download

Up-regulated or higher (247):
ABHD10, ABLIM1, ADA2, ADAM10, ADAM19, ADD3, ADH5, AK4, AKAP11, AKR1B10, AKR1C3, ALB, ALCAM, ALOX5, ANP32A, ANXA1, ANXA3, APOC1, APOH, ASPM, ASRGL1, ATAD2, ATP5MC3, B3GNT2, BAG5,
BCHE, BEX1, BRD7, BTG3, BUB1, C1S, C3, CAAP1, CAND1, CANX, CASP2, CCNA2, CD200, CD27, CD38, CD52, CDC25A, CDC42, CDC7, CDH2, CDK1, CEACAM5, CEMIP, CFI, CHIT1,
CIAO3, CKS1B, CLDND1, CNOT4, COX7B, CPOX, CPS1, CRYBG1, CSTA, CXADR, CXCL10, CXCL12, CXCL2, CXCL8, DCK, DEFA4, DEFB1, DLGAP5, DLST, DNAJC9, DNTT, DSCC1, DUOX2, E2F2, EAPP,
EIF2S3, EIF4G1, EIF5A, EMX2, ESPL1, ETHE1, EXO1, FABP1, FAM171A1, FANCI, FASTKD5, FGB, FGG, FSD1, GBP1, GGH, GINS1, GLUD1, GLUD2, GPR171, GSTA1, GSTP1, HACD3, HAT1, HHEX,
HLF, HMMR, HSD11B1, HSPE1, ID3, ID4, IDH2, IDI1, IFI16, IGFBP2, IGFBP5, IGLL1, IKZF1, IL15, IQGAP2, ITK, KCNJ16, KCNK3, KIF14, KIF15, KLK6, KRT5, LAP3, LCK, LCN2,
LCP1, LEF1, LMNB1, LUM, MAD2L1, MAL, MAMLD1, MBD2, MCM10, MCM2, MCTS1, MED28, MELK, METAP1, MKI67, MMP12, MMP7, MRPL13, MRPL35, MRPL57, MRPS16, MSH6, MSMO1, MYB, MYH10,
NAB1, NCAPD2, NCAPD3, NCAPG2, NDC1, NDUFB3, NEIL3, NPR3, NPY, NRGN, NUDT11, NUP37, NUP85, NUSAP1, OIP5, OLFM4, ORC1, PBK, PCLAF, PDE4B, PEX11A, PFKFB3, PGAM1, PIAS1, PLAC8,
PLPBP, POLE2, POLR2D, PRIM1, PRKCQ, PRKD3, PSIP1, PTGER4, PTPRG, PUF60, QDPR, RAD54B, RAPGEF5, RASGRP1, REG1B, REG3A, RFC3, RIDA, ROBO1, RRM2, S100A8, S100A9, SCD, SCML1, SELENOT,
SELL, SEPHS1, SERPINA3, SERPINB9, SEZ6L2, SFXN1, SKP2, SLBP, SLC16A1, SLC35E3, SLC39A8, SLIRP, SMAD1, SMC2, SMCO4, SORD, SORL1, SPCS1, SPON1, SPTBN1, SPTSSA, SSBP1, SSBP2, ST6GAL1, STEAP1,
TASOR, TBL1XR1, TERF2, TFDP1, THYN1, TIMM8B, TMEM123, TMEM126B, TMEM223, TMPO, TNFSF10, TOP2A, TRMT2B, TSPAN5, TYMS, UBE2C, UBR7, UGT2B28, VCAN, VSNL1, VTCN1, ZFP36L2

Down-regulated or lower (242):
ABCG1, ACADVL, ACKR3, ACTN4, ADAM28, ADGRF5, ADGRG6, ADO, AGR2, AK1, AMDHD2, AMIGO2, ANKRD11, AP5Z1, APPL2, ARL4A, ARMCX1, ASPN, ATF3, ATP9A, BAG6, BCAP31, BRD4, C2CD5, CAPN2,
CAPN6, CCNG2, CD36, CD63, CD9, CDA, CDH11, CDK5RAP3, CDKN1A, CDKN2A, CGA, CHAC1, CHIC2, CHRDL1, CITED2, CKM, CLEC3B, CLEC7A, CLGN, CNPY3, COL14A1, COL16A1, COL2A1, COL9A2, COL9A3,
CRYAB, CSRP1, CTSA, CTSL, CUEDC1, CXCL14, DACH1, DAP, DCLK1, DCX, DDAH1, DDIT3, DDIT4, DDX3Y, DEGS1, DES, DLC1, DLK1, DNAJB2, DSP, DYNC1LI2, EDF1, EEF1A2, EGR1, EIF1AY,
ENPP1, EPHA2, EPHX1, EPS8, EPS8L2, ERP29, EXOC3, FADS2, FAM50A, FBLN2, FBN2, FBP1, FOSB, FOXO3, FRZB, FST, GAA, GADD45A, GAS6, GDF15, GMDS, GOLPH3, GPM6B, GPX3, GSE1,
GSN, GSTT1, HAL, HDAC9, HMOX1, HPCAL1, HSD17B2, HSPB8, IFI27, IMPA2, INHBB, ISCU, ITPR3, KCTD5, KDM5D, KLF4, KLF5, KLF6, KLHL41, KRT7, L1CAM, LAMA2, LAMB3, LMNA, LRRC15,
LRRC17, MAF, MAST4, MBP, MFAP2, MFAP5, MGLL, MICAL2, MLPH, MUC5B, MYBPC2, MYH11, MYLK, NBPF10, NEU1, NFATC3, NOTCH1, NOTCH2, NOTCH2NLA, NR4A2, NUPR1, NVL, OGFRL1, OGN, OLFML2A,
OLFML2B, P4HB, PDGFA, PDGFRL, PDZRN3, PENK, PGLS, PIP, PKN1, PLAAT3, PLAT, PLD3, PLEKHA5, PLEKHF1, PLK2, PMP22, PNKP, PODXL, PPP1R15A, PPP2R5E, PROCR, PTK6, PTN, PYCARD, RAB40B,
RBM34, RELB, RET, RNASE1, RND3, RPS4Y1, RRBP1, RRP12, SCG5, SCUBE2, SETBP1, SIX1, SIX2, SLC12A7, SLC25A6, SLC7A5, SMTN, SOX9, SPATA20, SPINT1, SPINT2, SPRY2, SQSTM1, SRPX, ST6GALNAC2,
STAP2, STAT3, STC1, STC2, STEAP3, STUB1, TACC2, TENT5A, TFF1, TFF3, THBD, THBS4, TLR4, TMC5, TNIP1, TNNC1, TNNC2, TNNI2, TNNT1, TNNT3, TNS3, TOB1, TOX3, TPPP3, TSC2,
TSPAN8, TTC39A, TTN, TUBB2B, TUFT1, TXNIP, UAP1, USP9Y, VEGFA, WDR45, WIF1, WIPI1, YBX3, ZDHHC11, ZIC1, ZNF91, ZSCAN18
